Organism: Homo sapiens
Source: Enrichr library LINCS L1000 Chem Pert
Set type: genes differentially expressed after treatment with a drug or compound
Resource: https://clue.io/

Up-regulated or higher (82):
AKR1B1, AMZ2, ANKRD12, APOE, ARHGAP33, ARHGAP35, ARHGEF3, ASIC2, ATP11A, ATP2A3, ATP2C1, B9D2, BCLAF1, BCR, BSPRY, C5, CASP6, CCKAR, CCL25, CCR9, CD81, CDHR1, CEP83, CFH, CHMP1B,
CLDN7, CLN3, CNPY2, COL1A1, CRBN, CREB1, CREB3L1, CRKL, CRYGC, CST8, CYLD, DBH, ELAVL1, EML3, EN1, EP300, EPHA7, ERGIC3, ERLIN1, FAM149B1, FBL, FDFT1, FOXC2, GLRX3, HLF,
HLTF, HNF4G, HNRNPAB, HOMER2, HSP90B1, HSPH1, IGHM, ITGB3, JPT2, KLHL21, MELK, NABP1, NR2F6, NREP, PHGDH, PMM2, PMPCA, PNLIPRP2, POLD4, PTK2B, RARB, REEP5, RHOV, SH3BP5, SORBS3,
ST3GAL6, SYK, TMEM258, UBE2C, UTP14A, VWA7, ZNF586

Down-regulated or lower (33):
ACO2, ADCK2, AK2, ALDOA, ARL6IP4, AURKA, BEX4, CCKBR, CLEC1B, CLN5, EGFR, EHBP1, GOLT1B, IL16, L1CAM, LAMB4, LOX, MEF2C, MTCL1, MTMR8, NRIP3, NRXN2, OPRM1, PLCB3, PLEKHH3,
PSMD10, RREB1, SLC26A1, SMNDC1, SOX11, TMT1A, WASHC3, YRDC

Gene list: CPC010 HT29 6H-BRD-A18725729-10.0
